Organism: Homo sapiens
Source: Enrichr library LINCS L1000 Chem Pert
Set type: genes differentially expressed after treatment with a drug or compound
Resource: https://clue.io/

Up-regulated or higher (55):
- AAK1 (AP2 associated kinase 1)
- AIMP2 (aminoacyl tRNA synthetase complex interacting multifunctional protein 2)
- AKR1A1 (aldo-keto reductase family 1 member A1)
- ANK2 (ankyrin 2)
- AP1M2 (adaptor related protein complex 1 subunit mu 2)
- ARL4A (ARF like GTPase 4A)
- ASF1A (anti-silencing function 1A histone chaperone)
- AURKA (aurora kinase A)
- BAX (BCL2 associated X, apoptosis regulator)
- BDH2 (3-hydroxybutyrate dehydrogenase 2)
- C6orf62 (chromosome 6 open reading frame 62)
- CAMLG (calcium modulating ligand)
- CAP2 (cyclase associated actin cytoskeleton regulatory protein 2)
- CCL19 (C-C motif chemokine ligand 19)
- CCND1 (cyclin D1)
- CD164 (CD164 molecule)
- CDK4 (cyclin dependent kinase 4)
- CLDN7 (claudin 7)
- COL2A1 (collagen type II alpha 1 chain)
- COPS8 (COP9 signalosome subunit 8)
- CREB1 (cAMP responsive element binding protein 1)
- CUL4B (cullin 4B)
- CYSLTR2 (cysteinyl leukotriene receptor 2)
- DCAF6 (DDB1 and CUL4 associated factor 6)
- DDX19A (DEAD-box helicase 19A)
- DEXI (Dexi homolog)
- DLEC1 (DLEC1 cilia and flagella associated protein)
- DOCK9 (dedicator of cytokinesis 9)
- DTL (denticleless E3 ubiquitin protein ligase adapter)
- DUSP3 (dual specificity phosphatase 3)
- EDA (ectodysplasin A)
- ESR1 (estrogen receptor 1)
- ETAA1 (ETAA1 activator of ATR kinase)
- FAM120A (family with sequence similarity 120 member A)
- FFAR2 (free fatty acid receptor 2)
- FUT9 (fucosyltransferase 9)
- GSDME (gasdermin E)
- GUCY1B2 (guanylate cyclase 1 soluble subunit beta 2 (pseudogene))
- HDGFL3 (HDGF like 3)
- HLF (HLF transcription factor, PAR bZIP family member)
- HLTF (helicase like transcription factor)
- IMPG1 (interphotoreceptor matrix proteoglycan 1)
- KARS1 (lysyl-tRNA synthetase 1)
- KRT31 (keratin 31)
- MTCL1 (microtubule crosslinking factor 1)
- MVB12B (multivesicular body subunit 12B)
- NHLRC2 (NHL repeat containing 2)
- NR3C1 (nuclear receptor subfamily 3 group C member 1)
- PLA2G15 (phospholipase A2 group XV)
- PMAIP1 (phorbol-12-myristate-13-acetate-induced protein 1)
- PTK2B (protein tyrosine kinase 2 beta)
- RUVBL1 (RuvB like AAA ATPase 1)
- SCRN1 (secernin 1)
- SMC1A (structural maintenance of chromosomes 1A)
- STK10 (serine/threonine kinase 10)

Down-regulated or lower (76):
- ACKR4 (atypical chemokine receptor 4)
- AICDA (activation induced cytidine deaminase)
- AKT1 (AKT serine/threonine kinase 1)
- ALOX5AP (arachidonate 5-lipoxygenase activating protein)
- AMDHD2 (amidohydrolase domain containing 2)
- ANK1 (ankyrin 1)
- AP1S1 (adaptor related protein complex 1 subunit sigma 1)
- APPBP2 (amyloid beta precursor protein binding protein 2)
- ARHGEF2 (Rho/Rac guanine nucleotide exchange factor 2)
- ARHGEF6 (Rac/Cdc42 guanine nucleotide exchange factor 6)
- ASF1B (anti-silencing function 1B histone chaperone)
- ASMT (acetylserotonin O-methyltransferase)
- BBS9 (Bardet-Biedl syndrome 9)
- BCLAF1 (BCL2 associated transcription factor 1)
- BTN2A2 (butyrophilin subfamily 2 member A2)
- CAPG (capping actin protein, gelsolin like)
- CARMIL1 (capping protein regulator and myosin 1 linker 1)
- CDKN2D (cyclin dependent kinase inhibitor 2D)
- CHAC1 (ChaC glutathione specific gamma-glutamylcyclotransferase 1)
- CHRNA4 (cholinergic receptor nicotinic alpha 4 subunit)
- CNOT4 (CCR4-NOT transcription complex subunit 4)
- COX7C (cytochrome c oxidase subunit 7C)
- DBH (dopamine beta-hydroxylase)
- DGCR6L (DiGeorge syndrome critical region gene 6 like)
- DLD (dihydrolipoamide dehydrogenase)
- DNAH3 (dynein axonemal heavy chain 3)
- DNAI2 (dynein axonemal intermediate chain 2)
- DPF2 (double PHD fingers 2)
- EBP (EBP cholestenol delta-isomerase)
- ENDOU (endonuclease, poly(U) specific)
- FOXO3 (forkhead box O3)
- IL22RA1 (interleukin 22 receptor subunit alpha 1)
- IQCH (IQ motif containing H)
- ITCH (itchy E3 ubiquitin protein ligase)
- KCNA6 (potassium voltage-gated channel subfamily A member 6)
- KLHL20 (kelch like family member 20)
- KNG1 (kininogen 1)
- NDUFS3 (NADH:ubiquinone oxidoreductase core subunit S3)
- NOP16 (NOP16 nucleolar protein)
- NPEPL1 (aminopeptidase like 1)
- NPRL3 (NPR3 like, GATOR1 complex subunit)
- NRXN2 (neurexin 2)
- PDE4DIP (phosphodiesterase 4D interacting protein)
- PEBP1 (phosphatidylethanolamine binding protein 1)
- PGAM1 (phosphoglycerate mutase 1)
- PGGT1B (protein geranylgeranyltransferase type I subunit beta)
- PIGB (phosphatidylinositol glycan anchor biosynthesis class B)
- PIK3R3 (phosphoinositide-3-kinase regulatory subunit 3)
- PKLR (pyruvate kinase L/R)
- PLXDC1 (plexin domain containing 1)
- PLXNA1 (plexin A1)
- POU4F3 (POU class 4 homeobox 3)
- PPID (peptidylprolyl isomerase D)
- PPP1R14B (protein phosphatase 1 regulatory inhibitor subunit 14B)
- PPP1R7 (protein phosphatase 1 regulatory subunit 7)
- PRB1 (proline rich protein BstNI subfamily 1)
- PRDM4 (PR/SET domain 4)
- PTMA (prothymosin alpha)
- PTPN1 (protein tyrosine phosphatase non-receptor type 1)
- PTPN13 (protein tyrosine phosphatase non-receptor type 13)
- RAB11FIP2 (RAB11 family interacting protein 2)
- REEP4 (receptor accessory protein 4)
- RETREG2 (reticulophagy regulator family member 2)
- RFX1 (regulatory factor X1)
- RPA1 (replication protein A1)
- RPL18 (ribosomal protein L18)
- RPL23AP7 (ribosomal protein L23a pseudogene 7)
- RREB1 (ras responsive element binding protein 1)
- SMC4 (structural maintenance of chromosomes 4)
- SPPL2B (signal peptide peptidase like 2B)
- TMEM97 (transmembrane protein 97)
- TWF2 (twinfilin actin binding protein 2)
- WASHC3 (WASH complex subunit 3)
- WNT7A (Wnt family member 7A)
- WSB2 (WD repeat and SOCS box containing 2)
- ZFAND5 (zinc finger AN1-type containing 5)

Gene set: CPC007 A375 24H-BRD-K71172276-10.0
